STX1B
Homo sapiens, Enrichr library LINCS L1000 CRISPR KO Consensus Sigs

Set type: genes differentially expressed after knockdown, knockout, mutation or overexpression of the named gene
Resource: https://maayanlab.cloud/sigcom-lincs/#/Download

Up-regulated or higher (243):
BASP1 DNMT3B MMP9 DDAH1 ERAP1 PVALB TRMT2B P3H2 P4HA1 FABP5 ABCC4 CLC CGA VCAM1 DNAJC2 SCGB1D2 ANXA6 TBXA2R SCGB2A1 CLCN4 NPIPB3 OLFM1 PTPRZ1 LITAF TNFAIP2
PAK1IP1 SLCO4C1 AHNAK2 CTSW PSTPIP2 COCH IGSF6 MYBL1 SLC3A1 MAN1C1 KDM5D MS4A1 HEATR1 ADAMTS1 AXL HMGN5 RUNX3 EMP3 DYSF RET CHI3L1 NAV3 CEACAM8 TAPBP ZNF160
SLC20A1 VNN1 ZIC1 SFN SRD5A1 LPCAT1 ITPRID2 CYBB PTK2 FSCN1 PRPF4 KAT2B HERC5 THBD FBN2 UGCG THY1 FGR FAR2 SAR1A BEX3 GATAD2A CLGN CLU PIR
TUFT1 RTN2 ZNF562 BHMT GAL DNASE1L3 RPS4Y1 BIRC3 TNNT1 CST7 ZNF91 PDZD8 LYPD3 IL7R USP7 PRPS1 LEFTY1 CKAP4 FXYD2 EXOSC2 GPM6B KMO IGFBP6 ODC1 HOXC10
ANK3 SLC6A8 VWA5A OLFML2A SLC75A1 SUPV3L1 NETO2 CHAC1 KIAA0930 NEFH PIP NES PRTN3 KDM5A CARD10 SDCBP HMGB2 MCTP1 COG7 CYP1B1 SNU13 ARG1 PGAP3 DEGS1 FSTL1
KRR1 TMEM160 TSLIG3A KRT14 RASIP1 ARHGAP22 PTK2B NVL ATP8B1 KRT5 CD8A STK26 CASP1 ADO ARL4A TTC38 BPI PRR5 FGFR3 TBC1D30 MLC1 SERPINE2 PUF60 IER2 SRGN
GSDME MCM5 NANOG IFNAR1 S100A8 PTP4A2 LOXL2 ACKR3 MLPH NDRG1 FCGR3B L1TD1 ZBTB7A KRT2 FTH1 DCUN1D4 DDX3Y DCLK1 CDC42SE1 FEM1C STEAP3 CRELD2 TMEM158 NTS TSPO
DNMT3A PLEKHA5 ZBTB20 TMEM164 VEGFA TARP NOTCH2NLA SRC STK10 RCN1 MFAP3L ABCG2 SIX2 NELL2 TFR2 PRUNE2 HTRA1 DKC1 REX1BD IGFBP1 TFPI2 PAPSS2 NNMT FAM234B DDX6
FLNC STS NKG7 IGFBP4 AKR1B1 LTF MBP HAL AQP3 PHACTR1 FBP1 PTX3 SOWAHC FEN1 SLC38A4 CX3CR1 MTCL1 FCGBP ASNS SYNM IKZF1 RBM34 FST SCGB2A2 TLE1
AZU1 DBF4 GRSF1 TUBB2A LPAR1 TIMM22 ZNF331 CA12 CARMIL1 FKBP11 HPGD CD52 PRAME CSRP2 GRWD1 RAB8A CFD AQP9

Down-regulated or lower (241):
A2M, ABAT, ACAA1, ACTB, ACTR10, ACVR1, ADI1, AHCYL1, AKR1B10, AKR1C1, AKR1C2, AKR1C3, AKTIP, ALB, ALDH1A1, ALDH2, ALDH3A1, AMDHD2, AOPEP, APOA1, AREG, ARG2, ARHGEF3, ARL3, ARPC3,
AUH, B2M, BAZ2B, BTG2, CADM1, CASK, CAVIN2, CCN2, CCNC, CCNG1, CCNG2, CD46, CD55, CD70, CD93, CDS1, CEBPA, CFI, CGRRF1, CHGB, CHMP5, CKS2, CLDN7, CLDND1, CLEC2B,
CLIC5, CNIH1, CNOT8, COL15A1, COQ8A, CREBZF, CSTB, CTSB, CTSE, CTSH, DCPH1, DLAT, DLC1, DMAC2L, DPYSL3, DYNC1I2, ECHDC1, EFNA1, EGR3, ELK3, EMP1, ENPP2, EPCAM, ERG28, ERGIC3,
ESRP1, ETNK1, ETS2, F13A1, FDX1, FILIP1L, FUCA1, FZD6, GAB2, GABPB1, GAPDH, GASK1B, GDE1, GLOD4, GNAS, GOLM1, GREB1, GULP1, HBB, HEBP2, HOPX, HOXB2, HOXC6, HSBP1, HSPE1,
IARS2, ID2, IFT57, IGFBP2, IGFBP5, IL1B, IL1R1, IRS1, KLK6, KRT18, LAMP5, LAMTOR5, LEF1, LEPROT, LMO2, LMO3, LRBA, LRIG1, LUM, LYZ, ME2, MERTK, MFAP5, MGP, MICU2,
MLXIP, MMP11, MNAT1, MOB4, MOXD1, MPZL2, MRPL15, MRPL18, MRPL33, MRPS28, MSLN, MTUS1, MYH10, NDUFV2, NEDD9, NEK7, NIPSNAP2, NPY, OAT, ORMDL2, PCNA, PCP4, PDGFC, PEG3, PEX3,
PGC, PGD, PHYH, PIGP, PLCB1, PLPP1, POLD4, POR, PRDX3, PRELID3B, PRNP, PRSS8, PSMA3, PSMG2, PTGIS, RAB25, RAD23B, RASSF2, RBM5, RBM7, RBMS1, RBP1, RCN2, RDH11, REV3L,
RGCC, RGS5, RMND1, RNF130, RNF144A, RPP38, RPS6KA3, SC5D, SCAMP1, SCNN1A, SDC2, SDHD, SELENOF, SELENOP, SELENOT, SERINC5, SERPINA1, SERPINA5, SFRP1, SFRP4, SFTPA2, SFTPB, SFTPC, SH3YL1, SIAH2,
SINHCAF, SIRT3, SLC35A5, SOBP, SPARC, SPARCL1, SPON1, SPTSSA, SQLE, SRP9, ST14, STEAP1, TCTN3, TIA1, TIMM9, TM2D1, TM4SF1, TM7SF2, TM9SF3, TMBIM1, TMEM100, TMEM126B, TMEM230, TMPRSS4, TNFSF10,
TNFSF4, TPD52L1, TRAM1, TRIM22, TSC22D1, TWF2, UBE2E3, UNC50, VAMP5, VAPB, VCAN, WFDC2, ZBTB16, ZBTB35, ZDHHC11, ZNF281
